mestranol-4208
Homo sapiens, Harmonizome dataset CMAP Signatures of Differentially Expressed Genes for Small Molecules

Set type: small molecule perturbation
Association: gene-small molecule associations by differential expression of gene following small molecule perturbation
Measurement: gene expression by microarray

Increased expression (100):
IL22 CDC14A RAPGEF2 GLUL OLFM1 CXCL2 IFT70A FAAP100 GGA3 CLUHP3 MAGEA5P ACVR1B DOCK6 EPHA1 TRMT44 BACH2 B9D1 TNFSF15 OSBPL10 MAPK11 ZNF3 RASA3 ZNF589 ZMYM5 GPR17
PGPEP1 AKAP8L AQP3 FRMD1 EGR1 DGCR8 ZBTB20 DGKA ACOT11 GAMT PI3 ELOVL5 DHRS9 RCE1 FKBP10 ITGA4 ZMAT5 NPR1 TRA2A TRGV5 PALMD PAOX SARM1 DNAJA4 PDLIM5
GON4L FBLN1 NPEPL1 MMP3 IFITM1 HSF2BP ZNF492 GK3 MLLT10 POU6F1 CXCR4 CCZ1 RPL35A SFI1 RAB31 DSC2 RPGRIP1L SLC30A1 HOXC11 EML2 SERPIND1 THRB MT1HL1 KCTD14 DRD2
PTHLH GLRX BMP2 BIN1 SENP6 VHL COL9A2 NAB1 KIT IFI30 FAM89B PCDH1 PDLIM4 NRF1 GNG7 NFKBIL1 DMBT1 ZMIZ2 HAP1 LRRFIP1 MT1F RAB26 STC1 EFEMP2 HSPA6

Decreased expression (97):
PPP1R2C, OR2F1, DNAH17, LY6D, SEMA4D, CAMKMT, KANSL3, KRT20, KLF13, S1PR1, IFT54, MTSS2, CNN1, ST6GALNAC5, CEMP1, MGP, KPNA5, NABP2, FLJ21369, PROX1, SLC9A2, RAPSN, MAL, IFNA8, ZNF747,
DSPP, ACSBG2, PDE6C, OR1G1, RUNDC3B, RGCC, C3orf36, KLF3, IBA57, RNF39, TAF4B, FRMPD1, PCDH12, GUCY1A2, TBC1D17, CTDP1, ARHGEF16, ANKRD2, FAM53B, CYP39A1, ERCC4, SPATA7, CASS4, HOXB9, IFT140,
NPPB, ICOS, MYO15A, CA11, OTOF, EBF2, CLTCL1, TUBA3C, TICAM1, CASP5, MYH15, ADAM2, PRB3, SAYSD1, RAPGEFL1, MYOZ3, MTA2, TINAGL1, CRYGC, PDK4, RUNX1-IT1, CHRDL1, C8A, PLA2G1B, SOX21,
SELL, RAB3A, TTLL1, PPP1R3C, PCDHGB5, DLK2, SPATA1, FRS3, ARHGEF26, REM1, APOC4, C1orf21, AHDC1, ZNF711, LOC202181, ITGB7, SBNO2, PLBD1, BIRC3, AKR1C4, ZNF37BP, CLCN2
